# CPC013 MCF7 24H-BRD-K96167523-10.0

Organism: Homo sapiens
Source: Enrichr library LINCS L1000 Chem Pert
Set type: genes differentially expressed after treatment with a drug or compound
Resource: https://clue.io/

Up-regulated or higher (34):
GRID2, TRIM13, BCL10, ATP6V0C, DNTTIP2, RNF34, PPID, IL16, EPS8, B3GALT1, EHD1, ADH5, DNAI2, ASRGL1, USP14, ADRA1A, NFIL3, ARPC2, COL8A2, FERMT2, HSPA1A, SNCA, FAM234B, AAK1, CDV3,
EIF4B, C2CD5, BNC2, AASS, IRS4, ELOC, NPHP4, GORASP2, ITGA2

Down-regulated or lower (28):
- DHRS2 (dehydrogenase/reductase 2)
- ATP5MJ (ATP synthase membrane subunit j)
- ZZEF1 (zinc finger ZZ-type and EF-hand domain containing 1)
- P2RY13 (purinergic receptor P2Y13)
- ZNF93 (zinc finger protein 93)
- HUS1 (HUS1 checkpoint clamp component)
- ATP2A3 (ATPase sarcoplasmic/endoplasmic reticulum Ca2+ transporting 3)
- HUNK (hormonally up-regulated Neu-associated kinase)
- AKR1C1 (aldo-keto reductase family 1 member C1)
- AREG (amphiregulin)
- NRG1 (neuregulin 1)
- ISL1 (ISL LIM homeobox 1)
- CDK16 (cyclin dependent kinase 16)
- AMOT (angiomotin)
- GGCX (gamma-glutamyl carboxylase)
- MOG (myelin oligodendrocyte glycoprotein)
- RAI14 (retinoic acid induced 14)
- ZNF839 (zinc finger protein 839)
- CACNB1 (calcium voltage-gated channel auxiliary subunit beta 1)
- ZNF83 (zinc finger protein 83)
- B4GALT7 (beta-1,4-galactosyltransferase 7)
- CPNE3 (copine 3)
- ZZZ3 (zinc finger ZZ-type containing 3)
- GYG2 (glycogenin 2)
- ZNF84 (zinc finger protein 84)
- NAXD (NAD(P)HX dehydratase)
- OGDH (oxoglutarate dehydrogenase)
- ANXA11 (annexin A11)
